Gene list: BRD-K48782834
Species: Homo sapiens
Database: Harmonizome dataset LINCS L1000 CMAP Chemical Perturbation Consensus Signatures
Set type: small molecule perturbation
Association: gene-small molecule associations by differential expression of gene following small molecule perturbation
Measurement: gene expression by L1000 assay

Increased expression (216):
LASP1, TMEM39B, CORO1B, LHPP, SLC8A2, ATP2A3, ECI1, DALRD3, STUB1, SPSB3, PPP6R3, AGPAT1, MAP7D3, GYPE, ARL2, RAB1B, OTUB1, RAB26, ITGA8, KCNH2, TRPM3, ADCYAP1, CBLN1, PRR5, RUSC1,
NMBR, CERT1, BCKDHA, EGLN2, NME3, PEF1, LARP4B, SCAND1, CIT, SCGN, CUTA, KCTD2, GSK3A, PARL, LTBP4, SPAG6, ABLIM3, SEZ6L, PGAP3, EMP3, HCRT, FANCG, PBXIP1, RCAN2, TNIP2,
INA, MICAL1, DDX41, NFS1, LYPLA2, GSTK1, NALF2, NDN, C1orf21, CAMTA1, SPTBN4, RHOT2, RPH3A, LAX1, ABHD17A, CCHCR1, TTLL1, CBX7, ASB13, MYF5, PEX14, SYNGR1, FLOT2, CBFA2T3, ICAM4,
PBX1, TBL3, NHERF2, MIS18BP1, PIGQ, TRHDE, SCN4A, PIH1D1, DGCR8, DBP, ERBB2, CD2BP2, CDK10, PPP2R5E, KIF20B, PTPRN2, CNNM2, TEX41, JUP, KEL, ABHD14A, PIAS4, MSRB2, MAP3K11, WRAP53,
GDPD5, CXXC1, IST1, GOT2, FASTK, NPVF, TUBB4B, FLNC, CPNE1, PSRC1, ZNF444, SF3A3, TNK1, TXLNA, DGKZ, CD63, ADGRG3, GRIK1, WDR70, FOXF1, PRG3, UBAC1, AZU1, RET, FBXW4,
TSR3, DNM1, PTOV1, GYPA, SLC6A13, CAMK2B, POLR2C, CSTF2, SNRPA, CLASP1, ARHGAP25, USP48, H2BC14, STIM1, RHBDL1, FES, RALY, HAUS5, ARHGAP35, SLC39A2, DDX49, NRXN3, FHOD1, MICU1, HIVEP3,
DMPK, G6PC2, VAMP1, PRG2, SAE1, F10, IRF2BP1, RNF187, HRH4, GLRA1, UBE2L3, CADM3, C2CD3, TLL1, S100A7, ABCA2, TELO2, ECE2, NOP2, ZBTB17, UGT2A3, GBA3, PIP, CLCN4, TRMT112,
GNA11, SEM1, SRGAP3, ZC4H2, ACHE, CARD9, NUCB1, KLF13, NCDN, SCAMP5, B3GAT3, S100A9, S100A8, IGFBP6, GTF2E2, TAF5, SPAG7, DVL2, FBXL15, TAS2R9, OLFML2A, PKMYT1, POLE, LDB1, HSPBP1,
ZNF154, NTHL1, MOGS, IER2, ARMH3, ACTC1, KLF7, GAL, H2AX, APBB1, AXIN1, MYL4, RPL13A, NUMA1, F2RL2, MSL2

Decreased expression (208):
CTTN IDH3A HDGFL3 TARS1 E2F5 DOCK4 PSMG1 TMED10 ZBTB25 CNIH1 ZNF7 VAMP7 RDH11 TAB2 SPAG1 S1PR1 CTNNAL1 PRND GRP RTRAF RAP1B SLC39A9 NKX2-5 SNAP23 PMS2P3
CCT6A FAS ECHDC1 AMIGO2 SNAPC3 ZFAND1 CLEC2D SAR1B PIGH RWDD2A USP1 TSPAN8 UNC45A HPSE VAPB UBASH3A EBNA1BP2 KLK11 PELI1 MRPS10 PLIN1 TMOD3 DMAC2L CREM TMEM33
NFYB NPTN UCHL3 DCAF4 COX5A NRBF2 PAWR RNF138 MAPK1IP1L PALS1 ULBP2 TBL2 NUDT11 DCPH1 TRAM1 RMDN1 KDELR2 GMNN SC5D RCN2 ODR4 EDC3 AZIN1 PTBP3 PRELID3B
TSLIG2 HADHA RPL39L ELOC BPNT2 UEVLD BACH1 BMAL2 ACTR2 ID4 WARS2 COL10A1 SRP9 UBE2V2 NOAZFP PDE8A QKI SERINC5 SSR1 TCP1 SMAD4 ADI1 AOPEP IRS1 RNF14
HIGD1A MAPKAPK5 RXYLT1 ETNK1 POLR2K DECR1 TAF9B NDC1 ADIPOQ MRPL18 HSD17B1 STAM2 BTG3 PSMA3 KLHL12 SELENOF BZW1 HECA SNRPA1 CGRRF1 MAGEC2 ZNF277 PITPNB MAP4K5 SEC24D
PKIA ACP1 HNRNPDL TSPAN31 POLR2D PANK2 COMP DCLRE1C FBXO22 TWSG1 CSNK1G3 RAB2A NEDD9 USP33 ARL4A C11orf58 PDE4B PPP1R1A CCNC FZD6 CNIH4 TMED5 CORO1C CHMP2B FKBP14
ATXN3 ID2 PRKD1 RAN LRRC1 STEAP1 VCPKMT DYNLT1 SCEL TJP1 MRS2 ZNF44 HPRT1 UTRN MGAT2 SCCPDH MED4 SNRPB2 ZNF354A ZFYVE21 TNFRSF9 EXOSC8 TMX1 RPRD1A NR6A1
TSPAN3 FEZ1 CD55 GOLT1B OR51E2 ACAT2 SLC30A9 NAP1L1 ENY2 ARPC5 SEC23A SLC25A32 IL13RA2 COQ3 RORA PMS2P5 ADAM17 FMR1 BMAL1 CREB1 DMTF1 ITGB1BP1 ESRP1 AKAP11 GRAMD2B
CAPZA2 MRPL13 VPS54 XPO1 MCTS1 PRRX1 NRAS IL18
